# CRCGN015_MCF10A_48H:O20

Organism: Homo sapiens
Source: Harmonizome dataset Carcinogenome Chemical Perturbation Carcinogenicity Signatures
Set type: small molecule perturbation
Association: gene-small molecule perturbation associations by differential expression of gene following small molecule perturbation
Measurement: gene expression by L1000 assay

sulfallate 33.57 um perturbation at 48 h in MCF10A (Carcinogenome)

Increased expression (84):
PDIA5, PLCB3, IKBKE, ZW10, CHN1, LILRA3, OR1F1, PEX11A, TRAM2, TMCC2, UBASH3A, MYBL2, CYP2W1, CYP20A1, KRTAP5-2, PECR, GSTM2, DLK2, ACAP2, INKA2, PACSIN1, LMO4, PLP2, FUT5, VSTM4,
CBX8, HOXA10, PCDHB13, CDH12, BIN2, SLC11A1, S100A5, RBMS1, PCDHB12, HOXA11, CHRNA2, CASP8AP2, PROP1, ULBP2, EXTL2, FLT3LG, NIPAL2, TRPS1, EXD3, EN1, OR51E2, SSX2, HERC6, ADGRE1, MAGEA10,
MIIP, PIK3C3, HYDIN, NECAP2, DNAJA4, STX2, VAV3, ANPEP, NAA11, ZNF133, CXCR6, RTCA, TUT1, PSRC1, SLC4A1, VAPB, CORO2A, MORN1, FOXL2, SLC16A8, ZNF324B, MSMB, GNL1, CPLX3, MIA,
TMSB15C, WIF1, DFFA, HS6ST1, OR1E2, ATG101, PVRIG, TUBA8, DDX51

Decreased expression (23):
PLK2, CCNB2, PCCB, CDPF1, ANXA3, HEATR1, PIK3C2B, PIK3R4, KCNE4, FEM1C, VIM, HPRT1, CTNND1, TTC38, SPECC1L, MICU1, CTNNAL1, AGBL5, PIP5K1C, PTP4A2, ASL, CDC42BPB, AMACR
